# BRD-K20914082_1,2-dimethyl (3R)-4-oxo-3-(propan-2-yl)-3-(thiophen-3-yl)-1,2-diazetidine-1,2-dicarboxylate_HCC515_6.0_h_10.0_um

Organism: Homo sapiens
Source: Harmonizome dataset LINCS L1000 CMAP Signatures of Differentially Expressed Genes for Small Molecules
Set type: small molecule perturbation
Association: gene-small molecule associations by differential expression of gene following small molecule perturbation
Measurement: gene expression by L1000 assay

Increased expression (49):
1060P11.3, ADM, AMFR, ANPEP, CASP2, CBR3, CD44, CDH2, CEPT1, COCH, CXCL1, CXCL12, CXCL5, CYP1B1, DDX3Y, DUSP10, EIF2S3, EIF5A, FGF13, FOLR1, GATA2, GCLM, HMOX1, HNRNPL, HOXC6,
HSPA1A, HSPH1, JMJD6, MCOLN1, METRN, MFAP3L, MMP12, MMP9, MSX1, NUTF2, PDLIM5, PROM1, RARRES1, SAP30, SPRY2, SRC, SRSF6, SSR3, STT3A, TBX3, TGFBI, TXNRD1, WNT5A, ZNF586

Decreased expression (39):
NR4A1 GPC3 HSD17B11 KRT17 MX2 KRT13 FST SPOCK2 SCGB1D2 CPE DPYSL3 NBL1 CYP4B1 PTN DIPK1A ANOS1 ACAT2 PEG10 CHAC1 VPS28 PPP1R3C DUOX2 THY1 AUTS2 NEB
ANXA4 CILP CEACAM7 MSLN SLC27A3 CADM1 COL1A1 KRT5 JCHAIN FABP4 SPINK1 CD9 LRRC17 PRKCI
